Set: CPC008 VCAP 6H-tl hras24 brd-k93060291-10.0
Species: Homo sapiens
Database: Enrichr library LINCS L1000 Chem Pert
Set type: genes differentially expressed after treatment with a drug or compound
Resource: https://clue.io/

Up-regulated or higher (106):
- AASS (aminoadipate-semialdehyde synthase)
- ABCA4 (ATP binding cassette subfamily A member 4)
- ADCY2 (adenylate cyclase 2)
- ADH5 (alcohol dehydrogenase 5 (class III), chi polypeptide)
- AK2 (adenylate kinase 2)
- AKR1C3 (aldo-keto reductase family 1 member C3)
- ALDOB (aldolase, fructose-bisphosphate B)
- AMZ2 (archaelysin family metallopeptidase 2)
- ANGPTL2 (angiopoietin like 2)
- APOE (apolipoprotein E)
- APOO (apolipoprotein O)
- APPBP2 (amyloid beta precursor protein binding protein 2)
- ARF6 (ARF GTPase 6)
- ARHGAP28 (Rho GTPase activating protein 28)
- ARID3B (AT-rich interaction domain 3B)
- ARL6IP1 (ARL6 interacting reticulophagy regulator 1)
- ART1 (ADP-ribosyltransferase 1)
- ATXN2L (ataxin 2 like)
- AURKA (aurora kinase A)
- BATF (basic leucine zipper ATF-like transcription factor)
- BIRC5 (baculoviral IAP repeat containing 5)
- BSPRY (B-box and SPRY domain containing)
- C11orf71 (chromosome 11 open reading frame 71)
- C2orf42 (chromosome 2 open reading frame 42)
- CA12 (carbonic anhydrase 12)
- CACNG4 (calcium voltage-gated channel auxiliary subunit gamma 4)
- CACNG5 (calcium voltage-gated channel auxiliary subunit gamma 5)
- CACYBP (calcyclin binding protein)
- CBFA2T2 (CBFA2/RUNX1 partner transcriptional co-repressor 2)
- CBX4 (chromobox 4)
- CCDC59 (coiled-coil domain containing 59)
- CCDC93 (CCC complex scaffolding subunit CCDC93)
- CCNH (cyclin H)
- CCR9 (C-C motif chemokine receptor 9)
- CDC25B (cell division cycle 25B)
- CDHR1 (cadherin related family member 1)
- CDK2 (cyclin dependent kinase 2)
- CHRDL1 (chordin like 1)
- COL1A1 (collagen type I alpha 1 chain)
- COL5A3 (collagen type V alpha 3 chain)
- COPZ2 (coat protein complex I subunit zeta 2)
- CRISP1 (cysteine rich secretory protein 1)
- CTDSP2 (CTD small phosphatase 2)
- CUEDC1 (CUE domain containing 1)
- CYLD (CYLD lysine 63 deubiquitinase)
- DDX4 (DEAD-box helicase 4)
- DGCR11 (DiGeorge syndrome critical region gene 11)
- DHRS12 (dehydrogenase/reductase 12)
- DHTKD1 (dehydrogenase E1 and transketolase domain containing 1)
- DICER1 (dicer 1, ribonuclease III)
- DNAJC9 (DnaJ heat shock protein family (Hsp40) member C9)
- DPY19L1 (dpy-19 like C-mannosyltransferase 1)
- DSG2 (desmoglein 2)
- DUS1L (dihydrouridine synthase 1 like)
- DUSP5 (dual specificity phosphatase 5)
- EDA (ectodysplasin A)
- EDDM3B (epididymal protein 3B)
- EGFR (epidermal growth factor receptor)
- ERLIN1 (ER lipid raft associated 1)
- FBXL6 (F-box and leucine rich repeat protein 6)
- GABRB3 (gamma-aminobutyric acid type A receptor subunit beta3)
- GCFC2 (GC-rich sequence DNA-binding factor 2)
- GDPD5 (glycerophosphodiester phosphodiesterase domain containing 5)
- GHR (growth hormone receptor)
- GLP2R (glucagon like peptide 2 receptor)
- GNB5 (G protein subunit beta 5)
- GNL3LP1 (G protein nucleolar 3 like pseudogene 1)
- GPR107 (G protein-coupled receptor 107)
- GRN (granulin precursor)
- GTPBP1 (GTP binding protein 1)
- GULP1 (GULP PTB domain containing engulfment adaptor 1)
- HDGFL3 (HDGF like 3)
- HEMK1 (HemK methyltransferase 1, mitochondrial release factors N(5)-glutamine)
- HNF4G (hepatocyte nuclear factor 4 gamma)
- HOMER2 (homer scaffold protein 2)
- HSP90B1 (heat shock protein 90 beta family member 1)
- HSPH1 (heat shock protein family H (Hsp110) member 1)
- IGHM (immunoglobulin heavy constant mu)
- INTS3 (integrator complex subunit 3)
- ITPR1 (inositol 1,4,5-trisphosphate receptor type 1)
- JPT2 (Jupiter microtubule associated homolog 2)
- KATNA1 (katanin catalytic subunit A1)
- KCNK1 (potassium two pore domain channel subfamily K member 1)
- KLHL21 (kelch like family member 21)
- LAP3 (leucine aminopeptidase 3)
- LOXL1 (lysyl oxidase like 1)
- MELK (maternal embryonic leucine zipper kinase)
- NAXD (NAD(P)HX dehydratase)
- NIPSNAP1 (nipsnap homolog 1)
- NOTCH1 (notch receptor 1)
- PHGDH (phosphoglycerate dehydrogenase)
- POU5F1P4 (POU class 5 homeobox 1 pseudogene 4)
- PRCP (prolylcarboxypeptidase)
- PTK2B (protein tyrosine kinase 2 beta)
- RAD51C (RAD51 paralog C)
- REG1CP (regenerating family member 1 gamma, pseudogene)
- RHO (rhodopsin)
- RPIA (ribose 5-phosphate isomerase A)
- SIRT3 (sirtuin 3)
- SLC2A6 (solute carrier family 2 member 6)
- SORBS3 (sorbin and SH3 domain containing 3)
- SPACA9 (sperm acrosome associated 9)
- SPAG7 (sperm associated antigen 7)
- SYK (spleen associated tyrosine kinase)
- ZC3H7B (zinc finger CCCH-type containing 7B)
- ZNF586 (zinc finger protein 586)

Down-regulated or lower (49):
ABCC6, ABCC8, ABR, ADAMTS7, ANK2, ANKRD2, AOX1, ARHGAP25, ART3, ASAP2, ASPN, ATXN10, AURKA, BMAL1, BMP3, CACNB2, CALU, CD63, CMAS, COPS7B, COX7C, CPA2, CPOX, CROCCP3, CTRB2,
DCSTAMP, DKFZP434A062, DPF2, ERVMER34-1, FOXN1, GUF1, H2BC8, HUNK, HUS1, IL16, IMPDH1, ITGB4, ITPK1, JMJD7, LHCGR, LYRM1, MTCL1, NR3C1, SEC23A, SMNDC1, TAPBPL, TEAD3, YRDC, ZNF83
